Organism: Homo sapiens
Source: Enrichr library LINCS L1000 Chem Pert
Set type: genes differentially expressed after treatment with a drug or compound
Resource: https://clue.io/

Up-regulated or higher (34):
MAFF, SLC7A11, LDHB, NFIL3, ZFAND5, MXI1, DDX17, PIR, DST, ANXA1, EIF4A1, DDIT4, IRS2, LAMA3, KYNU, LY75, CHN1, DNAJA3, RAP2A, GJA1, TIPARP, CD59, NDRG1, UCHL1, KDM3A,
TXNRD1, EPS8, PLS1, GPRC5A, HMOX1, CAV2, ME1, CBR3, CD40

Down-regulated or lower (41):
- ADA2 (adenosine deaminase 2)
- AEBP1 (AE binding protein 1)
- AGT (angiotensinogen)
- ATP2A3 (ATPase sarcoplasmic/endoplasmic reticulum Ca2+ transporting 3)
- ATP6V0E2 (ATPase H+ transporting V0 subunit e2)
- BEX1 (brain expressed X-linked 1)
- C3AR1 (complement C3a receptor 1)
- CASP10 (caspase 10)
- CCN2 (cellular communication network factor 2)
- CD24 (CD24 molecule)
- CLDN3 (claudin 3)
- COL5A1 (collagen type V alpha 1 chain)
- COMP (cartilage oligomeric matrix protein)
- CXCR4 (C-X-C motif chemokine receptor 4)
- CYBA (cytochrome b-245 alpha chain)
- HP (haptoglobin)
- IGFBP7 (insulin like growth factor binding protein 7)
- IGHD (immunoglobulin heavy constant delta)
- JADE2 (jade family PHD finger 2)
- LAIR1 (leukocyte associated immunoglobulin like receptor 1)
- LAPTM5 (lysosomal protein transmembrane 5)
- LRRC15 (leucine rich repeat containing 15)
- LRRN3 (leucine rich repeat neuronal 3)
- LYZ (lysozyme)
- MAN1C1 (mannosidase alpha class 1C member 1)
- MXRA5 (matrix remodeling associated 5)
- NREP (neuronal regeneration related protein)
- PCNA (proliferating cell nuclear antigen)
- PCP4 (Purkinje cell protein 4)
- PLEKHB1 (pleckstrin homology domain containing B1)
- PLK2 (polo like kinase 2)
- PODXL (podocalyxin like)
- PXDN (peroxidasin)
- PYCARD (PYD and CARD domain containing)
- RBP4 (retinol binding protein 4)
- SATB1 (SATB homeobox 1)
- SLC4A4 (solute carrier family 4 member 4)
- SPDEF (SAM pointed domain containing ETS transcription factor)
- SPP1 (secreted phosphoprotein 1)
- STAB1 (stabilin 1)
- SULF1 (sulfatase 1)

Gene list: LJP005 SKBR3 24H-linsitinib-0.37
